Organism: Mus musculus
Source: Enrichr library Gene Perturbations from GEO
Set type: genes differentially expressed after knockdown, knockout, mutation or overexpression of the named gene
Resource: http://www.ncbi.nlm.nih.gov/geo/

Up-regulated or higher (245):
1500011B03Rik 1700025G04Rik 2010004M13Rik Abca7 Abtb1 Actn1 Adamtsl3 Adgre1 Akr1c18 Alcam Aldh1l2 Aldh6a1 Ankrd13b Ankrd50 Anxa2 Aph1b Aph1c Apobec1 Appl2 Arl8a Arrdc2 Arrdc4 Atg2a Atp10a Atp6v0d2
Atp8b1 Atp8b4 Atxn7l1 AV099323 B4galnt1 Bcl3 Bkgd Blvrb Brinp1 Btg2 C78339 C79468 Cadm3 Calhm2 Casp1 Casp4 Cav2 Ccdc122 Ccl24 Ccl3 Ccl4 Ccl5 Ccl6 Ccl9 Ccng1
Ccr2 Cd24a Cd68 Cd82 Cdkn2b Cebpd Cep170b Cfp Chchd2l2 Chst12 Clec4d Clec4e Cnksr3 Coq10b Cpeb1 Crebrf Crisp1 Csad Csf2 Csrp3 Ctdspl Ctnna2 Ctss Cyp4a12a Cyth2
D7Bwg0826e Diaph2 Dip2b Dleu2 Dnase2a Dusp4 Dyrk2 Eno2 Fam117a Fam53a Fas Fbp1 Fbxl3 Fbxo32 Fkbp1a Flrt3 Fst Fut8 Galnt7 Rgs16 Gdf15 Ginm1 Gm9648 Gnb3 Gpr160
Gstm1 Guca2a H3c15 Hbb-b2 Hbegf Hectd2os Hibch Hivep1 Homer2 Hopx Ifitm10 Igfbp4 Il13 Il1b Il4 Il6 Itga6 Itgae Itpripl2 Elk3 Kcnk6 Kctd13 Kif21b Klf2 Klhl24
Klra20 Klra9 Ldlr Limk2 Lipc LOC102634034 LOC73899 Lratd2 Lrp12 Lsm14b Ltb4r1 Ly6e Lysmd3 Macir Map3k8 Mapk13 Mex3b Mex3c Mier1 Milr1 Mmp8 Mpnd Mtfr1 Mtm1 Mtmr14
Muc13 Mvd Mxd1 Mxi1 N4bp2l1 Ncoa7 Nfkbil1 Nkain1 Nlk Nrp1 Nxpe4 Nxt2 Parp3 Parp8 Pdgfc Pi4k2b Pik3cb Pilra Pira1 Pitpnm1 Plac8 Plaur Plekha3 Plk3 Ccn3
Pmaip1 Ppm1d Pstpip1 Ptger4 Rara Rassf7 Rassf8 Rbp1 Retreg1 Rgcc Rhob Rprd1a S100a4 S1pr4 Schip1 Sema7a Serpine1 Sertad3 Sgk1 Sgtb Sh2d5 Shtn1 SIGLEC5 Slamf9 Slc17a5
Slc22a23 Slc31a2 Slc46a3 Slc67a2 Slc6a4 Slc7a11 Snx10 Snx20 Sos2 Spin4 Ss18l2 Stk38l Stk39 Tacc2 Tamalin Tasl Tbc1d15 Tbc1d2 Tcp11l2 Tdrd7 Tent5a Tgif1 Tifa Timp1 Tmcc2
Tmem120b Tmem140 Tmem150a Tmem178 Tmem43 Tmem50b Tmt1a Tnf Tnfsf8 Trf Trip10 Trp53inp1 Upp1 Vamp5 Vps26c Xcl1 Xpc Ypel3 Zfand2a Zfp652os

Down-regulated or lower (355):
1810030O07Rik, 2510003B16Rik, 2610318N02Rik, 2610319H10Rik, 4631423B10Rik, 4930431H11Rik, 4930486L24Rik, 5330406M23Rik, 5830407P18Rik, 5830443J22Rik, 6030422H21Rik, 6330407A03Rik, 6330417A16Rik, 9130008F23Rik, A130001G05Rik, A130010C12Rik, AA409087, Aamdc, Actr3b, Ada, Adamtsl1, Adgrg1, Adgrl1, Adipor1, AI481207,
AI844685, Aldh3a1, Alg6, Ankrd35, Apoe, Arg1, Armcx2, Asph, Atad5, Atg10, Atp11a, Atp5pb, AW209116, B930025B16Rik, B9d1, Bank1, BC055324, Bex3, Birc5, Bivm, Blnk, Bnip3, Brca2, Btg3, Bub1b,
C130098B18Rik, C430003N24Rik, C430045I18Rik, C80012, Ca9, Cab39l, Calu, Camk1d, Cpb1, Ccdc92b, Ccna2, Ccnb2, Cd34, Cd81, Cdc25b, Cdca5, Cdca7l, Cdca8, Cdkn3, Cenpa, Cenpe, Cenpf, Cenph, Cenpi, Cenpn,
Cenpp, Cep128, Cep15, Cep55, Chek2, Cited1, Cited4, Ckap2, Ckap2l, Cks1b, Clec10a, Clec4n, Clspn, Clybl, Cnih4, Cnpy4, Cnr2, Cntln, Crip1, Cx3cr1, Cyp2d22, D030041H20RIK, D130051D11Rik, D230040A04Rik, D3Ertd258e,
D430033H22Rik, D5Wsu152e, Dcaf15, Ddx25, Decr1, Depdc1a, Hrh2, Dlat, Dlg3, Dmd, Dnah2, Dtnb, E230008J23Rik, Ednra, Egln1, Egln3, Eif4e, Ell2, Entpd3, Hlf, Erv3, Ets1, Evi2a, F13a1, Faah,
Fabp5, Fam110a, Fam199x, Fbxl21, Fbxo2, Fbxo4, Fhit, Fnbp1l, Focad, Fos, Foxc2, Fxyd6, Gbp2, Gchfr, Ggh, Gins1, Glrx, Gm12000, Gm19313, GM20066, Gm36723, Gmds, Gmnn, Gp1ba, Gp5,
Gpsm2, Grk5, Gstk1, Gstt2, Gzmd, Gzme, H2-Ob, H2bc27, H4c9, Haus4, Hdlbp, Helz2, Hey2, Hmgn1, Hrc, Hrh4, Hycc2, Igtp, Il1r1, Il33, Il5, Irag1, Isoc1, Itk, Kat2b,
Kdelr2, Khk, Kif11, Kif4, Kifap3, Klrg1, Kntc1, Lancl2, Ldlrap1, LHFP, Lig1, Lmo4, LOC552902, LOC553089, Loxl2, Lrrc40, Lsm1, Lst1, Magef1, Magt1, Mapre1, Mbnl3, Mcm5, Mcm8, Mcpt2,
Meis1, Melk, Mettl28, Mgarp, Mgst3, Mki67, Mlana, Mlec, Mlf1, Mllt3, Mob3a, Mterf2, Myh10, Ncapg, Ncaph, Ndufa1, Nicn1, Nipsnap1, Npl, Nrgn, Nrn1, Nsun6, Nt5dc2, Nudt3, Nup210,
Oit3, Optn, Nrp, Oxct1, Parpbp, Pccb, Pclaf, Pcyt1b, Pde6d, Pdk1, Pdxk, Pepf, Pgghg, Phlpp2, Phpt1, Phyh, Pik3r6, Pla2g12a, Plk4, Pls3, Pola1, Pole, Pom121, Prc1, Prim1, Pros1,
Prss23, Ptbp3, Pxdc1, Rab13, Rab39b, Racgap1, Ramp3, Rap1gap2, Rapsn, Rbm3, Rbm7, Rcan1, Rffl, Rgs11, Rgs13, Rgs9, Rhbdf1, Rnf144a, Rpa1, Rpia, Rrm1, Rtraf, Ryr3, Sapcd1, Sdf2l1,
Selenbp1, Selenbp2, Selenom, Sla, Sesn3, Sgo2a, Shcbp1, Slc30a2, Slc6a19, Lat2, Slco2b1, Smc2, Smoc2, Smyd3, Snap47, Snrpb2, Snx18, Snx27, Snx7, Sorbs1, Sp4, Spc24, Spc25, Spef1l, Spink4,
Spryd4, Srp54b, St3gal4, St6galnac3, Ston2, Suv39h1, Taf1a, Tbc1d1, Tcf3, Tdg, Tdg-ps2, Tdp1, Tef, Tek, Tesc, Tgm2, Tgtp1, Tmcc3, Tmem123, Tmem50a, Tmem71, Tmem98, Tmod3, Tmx1, Tnfaip8l1,
Tpx2, Trbv13-2, Trim30a, Trip13, Tsen2, Tspan13, Tspan3, Tspyl3, Ttc28, Txk, Ufsp2, Uhmk1, Usp17la, Utp15, Vamp3, Vamp7, Blm, Wdr7, Wdr75, Rad51, Xrcc4, Xrcc5, Zc4h2, Zcchc9, Zdhhc21,
Zfp105, Zfp512, Zfp566, Zfp932

Gene list: Lat2 KD mouse GSE40731 sample 1706
Study: GSE40731
